Organism: Homo sapiens
Source: Enrichr library RNAseq Automatic GEO Signatures Human
Set type: genes differentially expressed between conditions of a GEO RNA-seq study

Up-regulated or higher (250):
OBSCN MTCO1P12 SLC7A5 GS1-259H13.13 SGSM2 N4BP2 ENPP7P1 GCC2 INTU RPL23AP47 TAB3 BFSP1 PYROXD2 CEP290 HPDL UACA CPNE5 RLBP1 NRG3 ARID4B AFDN SMC6 HERC2P3 BTBD8 SSX2IP
GOLGB1 ACVR1C MT-ND4L HPX GKAP1 CTH ZNF33A ABTB1 MERTK CCDC78 ANKRD36 IRF4 PAK3 HHATL NR5A2 CSGALNACT1 RAD50 MTRNR2L10 FSIP2 RIPOR2 MST1 ZNF326 ATM PLCB4 UBE3A
REV3L RIPK4 ROCK2 BDP1 CLCN5 PODXL2 MTRNR2L4 EIF5B SRGAP3 POU3F1 PRKG2 LUC7L PABPC4 RPS7P11 ARHGAP29 TOP3B ETV5 STRCP1 PRTG TYR RIMS2 PABPC1 WDFY2 MINDY2 SLC9A3
RSF1 SLC26A4 TAS2R5 RGS20 CDH4 TPR ADAM12 ZNF283 AP000350.10 RAB17 MAPK12 CCDC88A AFF3 RIF1 KCNJ13 GTF2IP12 GOLGA4 PFN1P2 ALDH1B1 PLEKHA2 LIG1 ATP10B CLEC2D CBX3P7 PCLO
PPIG CYSLTR1 LMLN GDPD5 PLAU UNC79 EPHA3 BOD1L1 FAM228B FAM161A ATRX FAM111A PRAG1 HSF4 CORO2B BAZ2B GTF2IP13 DIP2A RP11-231C14.4 C1QTNF1 ZNF561 DNAI4 HDAC10 MTRNR2L11 ANKRD26
MET DST ZNG1F TRMT9B MGAT4A SMPX HPGD PRDM7 TRIP11 PLEKHG1 ESF1 PLEKHB1 GLS ANKRD12 TBC1D4 ARID4A MIPOL1 TDRP CARD14 ZC3H13 KLHDC1 GSDMB RP4-583P15.14 ATP6V1C2 HERC2P2
RP4-800G7.2 NPIPA7 PLEKHH1 ANKRD36C MT-ND1 OR10V3P AQP4 PLEKHH2 SLK GOLGA8B CASQ1 USP32P2 INVS RTEL1 RUFY3 AKAP9 MYO1D SULT1C2 EEA1 SLC7A2 OPN3 RP11-504P24.3 ANKDD1A RNF175 SRD5A1
PCM1 CYP4V2 CCDC144BP VPS13A SLC23A3 RPE65 SULT1B1 PNCK PHKA1 SENP3-EIF4A1 MT-ATP8 STRBP SYT14 NPHP3 FARP1 PLEKHA5 SMPD3 GEN1 IL16 LLPAC-136A2.1 CCDC146 HRNR DBNDD1 KIZ USP53
KCNQ5 SRRM1 MMP17 RNF125 ROBO2 KTN1 MTRNR2L6 ITGBL1 NALCN AL031664.1 MTRNR2L8 SLC24A1 AZGP1 GOLGA8A PRSS33 RBM41 COL11A2 RP11-33O4.2 MACIR CHRNA7 CHST9 BRWD1 CH17-5A7.1 DMD TSGA10
ANKRD20A1 COL16A1 ROCK1 HTR7P1 MDM2 RAD9A GPR161 GOLGA8T CTB-63M22.1 RP11-329J18.4 ULK2 HCN1 TAS2R4 GTF2A1L CPLANE1 SPIRE2 RB1CC1 CCDC14 ANKRD36B MPPED2 TAS2R6P JAK2 TMEM45A PHF3 INHCAP

Down-regulated or lower (250):
ARL4C, MMP2, COL18A1, NTRK2, TNFRSF1A, NUSAP1, TLE1, SYNC, NRXN2, CTD-3138B18.4, DAG1, ISG20, BCL3, OLFML3, HCG4P5, TUBB4B, ARRDC4, NR1D1, IGFBP7, FOS, CADPS, TOP2A, IFI6, AEN, CEBPD,
CHST15, PROS1, ITGA11, EPDR1, ID1, MYLK, EPS8L2, TUBB, SLC12A8, SLC2A1, CDC20, SPON2, AC009237.8, GLA, ITGA3, PDZRN3, COL15A1, ID4, RRM2, VMP1, OAS1, IFITM1, TAGLN, TK1, IQGAP3,
TNFRSF21, NRM, ITPKB, C1S, CCND1, TYRP1, THBS1, PDP1, SPOCD1, COL5A1, HLA-C, ANLN, PDGFRB, RP11-298I3.5, SRPX, H2AJ, TPMT, NUAK1, RP11-73M18.2, FOSL1, NLRC5, COL4A2, F2R, ZNF536, CTHRC1,
TCEA1P2, PLTP, PALLD, TROAP, ID2, ZFP36, FN1, SOCS3, ATOH8, DLX1, AL513122.1, RP11-697N18.3, AHNAK, SPOCK1, SPRYD3, AC093724.2, SRSF8, SUN2, ICAM1, ITGB3, EGLN3, LGALS1, HLA-E, TM4SF1, TUBA1A,
SEPTIN4, PAPSS2, CTSD, SYNPR, ID3, C1orf198, BAALC, IER5L, IGFBP3, KIF26B, HLA-DMB, RIMBP3C, OAS3, NEURL1B, TNFRSF12A, BACC1, ISG15, SMAD7, LLFOS-48D6.2, BCL6, PRIMA1, IL13RA1, EGR1, NIBAN1, CCN2,
VASN, SFRP1, MRAS, AMIGO2, SYT7, ABLIM3, CEMIP, GAS6, IRF7, MFGE8, TUBA1C, PMEPA1, PBXIP1, AMOTL2, TUBB3, TUBB2A, TOX, EPGN, NGFR, IGLON5, EFNA1, TJP2, CSRP2, HOXB9, HLA-A,
ENPP2, GEM, IER2, CEP55, FAM89A, ITGA5, KNDC1, BBC3, S100A11, EGFL7, SAMD11, BATF2, PDGFRA, IL17D, MATN3, ADAMTS15, NEK6, DTX3L, ITLN2, NPTXR, TSC22D1, COL12A1, CXXC5, AC009065.1, JUNB,
ANGPTL2, USP18, PIMREG, NTN4, CTSC, GBA1, WIPI1, TRABD2A, UNC5C, SEMA4B, STAT3, MAP3K6, C1R, IFIT3, IGFN1, ECM1, IL6, SLC6A6, FSTL3, SLIT3, C1QL4, FSCN1, TRIM67, BIRC5, BHLHE22,
RBM14, RCN3, KALRN, RP11-295K3.1, MAFB, LBP, HLA-B, IRF9, FOSL2, MREG, BOC, SDC2, TUBA1B, ANTXR2, TUBB4A, RAMP1, PHACTR1, OAS2, RUNX1, IFIT2, TPM1, HSPA12A, JUN, MGAT5B, OSMR,
COL1A1, CSF1, MKI67, TAGLN2, MAMLD1, LOXL2, C1RL, SLC2A3, MYOF, IFIT1, BIRC7, ANXA2, IFI35, SLC22A17, CCN4, MSC, GADD45B, IFITM3, MT2A, PRICKLE2, SEMA7A, FAP, NCAM1, PARP9, SIDT2

Gene list: Rare Variability Drug-Induced Mode GSE97679 5
Study: GSE97679
